# Adipiodone

Organism: Homo sapiens
Source: Enrichr library LINCS L1000 Chem Pert Consensus Sigs
Set type: genes differentially expressed after treatment with a drug or compound
Resource: https://maayanlab.cloud/sigcom-lincs/#/Download

Up-regulated or higher (248):
ZNF14, SP3, SPTSSA, HMGB2, PLBD1, NMT2, EAPP, EFNB3, COMMD8, GPR183, CD93, ANXA3, CDC20, ANXA5, GRAMD1C, CCNA2, DCPH1, NAT1, KIF2C, CENPF, TGFBR3, CCN3, ING3, PCSK1N, RAB38,
CDS2, PIGB, TLE4, DAAM1, UCHL1, CDS1, MELK, CRNKL1, NOVA1, MATN2, ANP32B, PGAP1, VRK1, THBS1, TOP2B, DLGAP5, MTMR11, TMEM14A, ORMDL2, RTN1, LRIG1, TDRD7, SAR1B, GLUD1, ADIPOQ,
SFRP1, SYNE2, KHDRBS3, TMEM100, ITGA2B, HNRNPA1, TMSB15A, PROCR, MYO6, GATA3, FILIP1L, STIL, GNAQ, GPC3, FAR2, ARMCX1, NSDHL, TSPAN12, PLCB3, ZW10, ZNF267, PTPRN2, TOP2A, FLRT3, BLNK,
SLC3A1, ZWINT, IRS1, MAD2L1, BARD1, ACTR6, PUF60, MED7, PTBP3, PTS, CELF2, ACKR3, CD9, BNC2, RAB11FIP1, BEX1, CENPU, CD164, ALDH1A1, ADGRL2, HPSE, TMEM109, GPSM2, GPATCH2, ANPEP,
CAMK2N1, TDRD12, SLC25A24, NMI, NCAM1, PCLO, NEDD4L, TMEM168, TNFRSF21, HMG20B, RAI2, NPAT, HMMR, SPTLC1, ELP1, SNX4, RUFY2, TSPYL5, DNAJC9, FZD6, PPP2R3A, CDK1, PTGER3, COBLL1, SYBU,
LBH, NEDD9, RFC5, PLXNA2, LIPT1, CDKN2C, ACSM3, SSBP2, FBXL12, P2RY14, PRR11, ASPH, TOX3, CSF2RB, PTPRG, GTPBP8, SERPINB2, HACD2, STAG1, CRIM1, SLIT2, KIF20A, IGFBP5, GCA, CASP1,
SASH1, HOXC6, FOSL2, TEX10, APMAP, SNRPB2, PLCB1, TYRP1, UCP2, LACTB2, ZDHHC13, EFEMP1, ISCA1, TGFBR2, FGF13, APEX1, CRYBG1, SRSF3, WWP1, GNAZ, ACSL1, EMX2, RAB2A, PTGER4, IGSF3,
ERI2, MCTP1, CCP110, CAV2, PTPRE, TACC1, CYFIP2, PRIM1, HLA-DPB1, FRY, NRIP3, PCCB, CEP55, RMND1, IRF2, GAB2, STMN1, WDR47, NCKAP1, TXNDC9, HS3ST3A1, SGPL1, PRKAR2B, NCAPG, NETO2,
ANKRD49, KLHL9, FLG, SLC1A4, TTC39A, JMJD1C, CAVIN2, FCER1A, CPQ, PID1, HIC2, FAM3C, IMPA2, TNFAIP8, SGMS1, PTTG1, RNASE2, MAOA, PPM1D, DTL, MYO5C, PDP1, NAV2, TMED7, RUFY3,
NPY1R, TIMM9, EMP1, PEX11A, CDC25B, DDX3Y, CKS2, TBC1D9, G3BP1, TEK, KDM5D, STXBP3, ERLIN2, PSMD14, CCR2, SMC2, GABBR1, FBP1, UVRAG, NDUFA5, DAPK1, ADGRL3, TCL1B

Down-regulated or lower (246):
GNAS, CD44, ABCA8, DLX2, PODXL, TAPBP, ALDH1A3, FYB1, EIF2S3, CDKN1A, TMC6, VEGFA, KRT18, SERPINA3, KRT19, HSPB8, HOPX, SCGB1A1, GREM1, E2F2, NNMT, TNIP1, ABCG2, FASN, SLC39A8,
S100P, KCNN4, SLC1A3, GLUL, ASS1, GPR37, OLR1, MOXD1, CKB, SEL1L3, CD40, SIK1, TGFB1I1, ECM1, PERP, TPM2, FOXF1, CXCL8, FOLR1, ALDH5A1, ADIRF, PTN, HSPA8, ACOT13, SLC7A5,
SERPINA1, ACTA2, TMEM158, CST1, COL10A1, ISG15, RNASET2, TF, ATF3, ITPR3, MICAL2, TGFB1, MYH11, IPO13, IL11, FRZB, PLAT, SPRY2, DSP, PAEP, PTGDS, COL6A2, SPRR3, SMC1A, PVALB,
IFITM1, FST, AREG, MEIS1, MRC2, RHOBTB3, PLAAT4, A2M, LAMC2, SERPINF1, NGRN, PALLD, SERPINB1, GSTZ1, ANXA6, CST2, SH3BGR, PRNP, NR1H3, IFI27, CFB, SLC2A5, G0S2, CD52, FEZ1,
HSD11B1, CDH11, TTYH1, AQP3, CLEC2B, S100A2, MYL9, CHI3L2, SCGB2A1, GFAP, CXCL5, CCNB1, SLC20A1, FN1, MAGEA3, TFAP2A, PRDX2, NUAK1, FTH1, LDHB, GMDS, METRN, PCOLCE, INHBA, LIMCH1,
ISYNA1, SFN, COL9A3, KLF5, BAALC, NKX2-2, UGDH, TIMP1, TNS3, HMGCS1, INAVA, LPAR1, FLNA, PITX1, EDNRA, ITPRID2, LGALS1, PLEKHF1, PLAAT3, PRR4, IFITM3, GANAB, FOXF2, KLK10, EDN3,
PTP4A2, LCN2, CP, TSPAN8, SERPING1, NR2F1, P2RX5, AQP4, MXRA7, WFDC1, ANGPT1, JCHAIN, NKX3-1, RHOF, CRISP3, MSLN, QPRT, CD99, KRT17, SCRG1, SCD, CYTL1, ST18, IER3, TSC22D1,
MARCKSL1, IER5, FABP5, CHST11, SAT1, ADD3, G6PD, EPHX1, HOMER3, SNAI2, TGM2, SOD2, TOMM20, DMBT1, MSMB, COL6A1, SLPI, FABP7, UBA1, KLK11, C3, IL6, PYCR1, BASP1, MUC5B,
RRAGD, ICAM1, FKBP11, MAP7, PIEZO1, TFRC, COTL1, STC1, MUC16, EPS8L2, CYBA, EYA2, IGFBP4, CXCL13, SOX9, IRS2, CST4, CDA, ACTG2, TSPAN1, SPATA20, SGK1, COL6A3, PDGFRA, CXCL10,
LAMB1, COMP, MMP9, SLC75A1, SLCO1B3, RRAD, HACD1, CHI3L1, RASGRP3, NUP85, PCSK6, SLC14A1, ACTB, MAGEA6, POU2AF1, HPCAL1, TAGLN, NCK1, ENC1, ANXA1, GPRC5A
